Organism: Homo sapiens
Source: Harmonizome dataset Tahoe Therapeutics Tahoe 100M Perturbation Atlas
Set type: drug perturbation
Association: gene-drug perturbation associations by differential expression of gene following drug perturbation
Measurement: gene expression by RNA-seq

Increased expression (100):
NDRG1 PABPC1 EEF1A1 FNDC3B VEGFA MYH9 HSP90AB1 HSP90B1 HNRNPA2B1 ARRDC3 TPM3 GOLGA4 BHLHE40 HSPA8 LAMC2 FAM13A RPS6 APLP2 HSP90AA1 NPM1 NAMPT GRB10 CALM2 RPS3 ASPH
ITGA2 RPS8 NAV2 SQSTM1 RPS12 G0S2 CALR P4HA1 LAMB3 DSPP MSN RPS2 BNIP3L PRRC2C ELF3 DNAJC5 PTMA ELL2 EEF1G TM4SF1 FLNB KRT18 TMF1 RPL8 RPS13
UBA6 PTK2 PPP1R15A SLC2A1 ZNF292 FHIT FHIP1A RPL37A TRIO HUWE1 RPS29 RPL7 MKI67 TPT1 TRA2B OGA TNIP1 SEMA3B ITGB1 FBXO32 HDGF ADAR PLOD2 RBPJ CTNNB1
ISG15 CENPF B4GALT5 UPP1 CTTN PLEC LPP SPTBN1 CCNY RPL9 HNRNPU NUCKS1 OAZ1 SFPQ NCKAP1 NFKBIA SLC5A3 DST ENO1 MXD1 SEC23A NAP1L1 YBX1 RPLP2 PDE8A

Decreased expression (100):
- HSPA5 (heat shock protein family A (Hsp70) member 5)
- FTL (ferritin light chain)
- TMSB10 (thymosin beta 10)
- LMO7 (LIM domain 7)
- GAPDH (glyceraldehyde-3-phosphate dehydrogenase)
- FN1 (fibronectin 1)
- RPLP1 (ribosomal protein lateral stalk subunit P1)
- IGFBP3 (insulin like growth factor binding protein 3)
- LOC112694756 (uncharaterized LOC112694756)
- POTEF (POTE ankyrin domain family member F)
- ERBIN (erbb2 interacting protein)
- CCND1 (cyclin D1)
- CD55 (CD55 molecule (Cromer blood group))
- ARF1 (ARF GTPase 1)
- YWHAZ (tyrosine 3-monooxygenase/tryptophan 5-monooxygenase activation protein zeta)
- ALCAM (activated leukocyte cell adhesion molecule)
- CRABP2 (cellular retinoic acid binding protein 2)
- S100A6 (S100 calcium binding protein A6)
- ARID4B (AT-rich interaction domain 4B)
- ACTG1 (actin gamma 1)
- STRN3 (striatin 3)
- CAPN2 (calpain 2)
- SLC38A1 (solute carrier family 38 member 1)
- EXT1 (exostosin glycosyltransferase 1)
- HMGA1 (high mobility group AT-hook 1)
- ZFAND3 (zinc finger AN1-type containing 3)
- RPS24 (ribosomal protein S24)
- NPEPPS (aminopeptidase puromycin sensitive)
- RPL27A (ribosomal protein L27a)
- RASAL2 (RAS protein activator like 2)
- RPL4 (ribosomal protein L4)
- OSMR (oncostatin M receptor)
- F3 (coagulation factor III, tissue factor)
- VDAC1 (voltage dependent anion channel 1)
- EGFR (epidermal growth factor receptor)
- LIMCH1 (LIM and calponin homology domains 1)
- RHOA (ras homolog family member A)
- TMEM165 (transmembrane protein 165)
- SAMD4A (sterile alpha motif domain containing 4A)
- TPM4 (tropomyosin 4)
- GNB1 (G protein subunit beta 1)
- ZSWIM6 (zinc finger SWIM-type containing 6)
- MGLL (monoglyceride lipase)
- EGR1 (early growth response 1)
- NRP1 (neuropilin 1)
- SMURF1 (SMAD specific E3 ubiquitin protein ligase 1)
- ARIH1 (ariadne RBR E3 ubiquitin protein ligase 1)
- RAB7A (RAB7A, member RAS oncogene family)
- CALM1 (calmodulin 1)
- GNAS (GNAS complex locus)
- LMAN1 (lectin, mannose binding 1)
- SOX4 (SRY-box transcription factor 4)
- REEP3 (receptor accessory protein 3)
- CTSD (cathepsin D)
- TJP1 (tight junction protein 1)
- AFF4 (ALF transcription elongation factor 4)
- ABL2 (ABL proto-oncogene 2, non-receptor tyrosine kinase)
- FAM3C (FAM3 metabolism regulating signaling molecule C)
- RAB1A (RAB1A, member RAS oncogene family)
- FBXL2 (F-box and leucine rich repeat protein 2)
- KCNQ5 (potassium voltage-gated channel subfamily Q member 5)
- DLG1 (discs large MAGUK scaffold protein 1)
- RPL35A (ribosomal protein L35a)
- ZNF207 (zinc finger protein 207)
- KDM2A (lysine demethylase 2A)
- USP15 (ubiquitin specific peptidase 15)
- FBXO11 (F-box protein 11)
- CNOT2 (CCR4-NOT transcription complex subunit 2)
- SLC25A36 (solute carrier family 25 member 36)
- CEP350 (centrosomal protein 350)
- SP100 (SP100 nuclear body protein)
- UBAP1 (ubiquitin associated protein 1)
- NPC2 (NPC intracellular cholesterol transporter 2)
- RRAS2 (RAS related 2)
- SEC22A (SEC22 homolog A, vesicle trafficking protein)
- RAD21 (RAD21 cohesin complex component)
- CXCL8 (C-X-C motif chemokine ligand 8)
- PMAIP1 (phorbol-12-myristate-13-acetate-induced protein 1)
- OCLN (occludin)
- PNRC1 (proline rich nuclear receptor coactivator 1)
- PDIA3 (protein disulfide isomerase family A member 3)
- NIPBL (NIPBL cohesin loading factor)
- COPA (coat protein complex I subunit alpha)
- UBE2D3 (ubiquitin conjugating enzyme E2 D3)
- TSC22D2 (TSC22 domain family member 2)
- SMURF2 (SMAD specific E3 ubiquitin protein ligase 2)
- ATP6V0E1 (ATPase H+ transporting V0 subunit e1)
- MBNL1 (muscleblind like splicing regulator 1)
- OSBPL3 (oxysterol binding protein like 3)
- CAVIN1 (caveolae associated protein 1)
- ANXA2 (annexin A2)
- COPB2 (coat protein complex I subunit beta 2)
- VIM (vimentin)
- NEMF (nuclear export mediator factor)
- MYL12A (myosin light chain 12A)
- HDLBP (high density lipoprotein binding protein)
- S100A10 (S100 calcium binding protein A10)
- TOP1 (DNA topoisomerase I)
- SACK1A (scaffolding CK1 anchoring protein A)
- MAN2A1 (mannosidase alpha class 2A member 1)

Gene set: Daidzin_NCI-H2347
Daidzin perturbation in NCI-H2347 cell line (Tahoe Therapeutics)
